Epibatidine
Homo sapiens, Enrichr library LINCS L1000 Chem Pert Consensus Sigs

Set type: genes differentially expressed after treatment with a drug or compound
Resource: https://maayanlab.cloud/sigcom-lincs/#/Download

Up-regulated or higher (243):
ABHD6, ACAT2, ACTB, ADA2, ADAM28, ADIRF, ALDH1A3, ALG8, ANXA1, ANXA2, ANXA6, ARHGDIB, ASRGL1, BGN, BHLHE41, BID, BPIFA1, BSCL2, BST1, CAAP1, CACNA2D3, CALCA, CALML3, CAPZB, CASP2,
CD200, CD36, CD93, CDH2, CDH6, CDKN2A, CETN3, CFAP298, CHAD, CHEK2, CHFR, CHL1, CLDN10, CLEC11A, CNN3, CNPY3, COL3A1, COL5A2, COMMD8, COMP, COPS7A, CORO1A, COTL1, CREB3L1, CRIP1,
CRIP2, CRISPLD2, CST6, CTSZ, CX3CR1, CYTL1, DDX10, DEFB1, DHRS9, DKK1, DKK4, DOK5, DUSP22, DZANK1, EAPP, EFHD1, EHD4, EIF1AY, EIF5A, EIF5B, EMX2, ENOPH1, ENOSF1, ERGIC2, FABP4,
FABP5, FADS2, FASTKD5, FKBP10, FKBP14, FLG, FLT3, FRZB, G0S2, GALNT10, GATM, GCA, GGPS1, GLB1L2, GOLT1B, GPR183, GPX7, GSTM3, HAL, HDAC4, HERC6, HLA-B, HLA-F, HS3ST1, ID3,
ID4, IFI27, IFI44, IFI6, IFIT1, IFIT3, IFIT5, IGFBP4, INAVA, INPP5F, KDM5D, KIAA0753, KIF14, KLK10, KLK11, KLK6, KLK7, KRT14, KRT15, KRT23, KRT5, KRT6B, LAMP5, LCN2, LGALS3BP,
LMO2, LRRC17, LSM5, LYPD1, LZTFL1, MALL, MAP2K6, MARCKS, MARCKSL1, MLF1, MSX1, MTMR2, MX1, MX2, MXRA5, MXRA8, NAAA, NAT1, NDN, NME7, NMI, NOTCH3, NPM3, NSG1, NUDT6,
NUTF2, OSGEP, OXTR, P4HTM, PALMD, PARM1, PARP2, PCOLCE, PDLIM1, PF4, PGAM1, PLGRKT, PPBP, PRKAR2B, PRPF4, PSIP1, PSMB8, PTGES, PTH2R, PTX3, RAB25, RBBP8, RBM3, RBM34, RBM47,
RBP1, RCAN1, RCN2, REC8, RGS4, RIDA, RMDN1, RNASET2, RPA3, RPL39L, RPS4Y1, RTP4, S100A7, SATB2, SCG2, SCGB2A1, SCRG1, SELL, SERPINB2, SERPINE2, SERPINF1, SGPL1, SHLD2, SLC15A2, SLC47A1,
SLC4A4, SLC75A1, SNRNP25, SNRPE, SNRPF, SORBS3, SOX9, SP110, SPA17, SPATS2L, SPINK5, SPRR1A, SPRR2B, SPTLC1, SSR1, ST6GALNAC2, STEAP1, STK38L, STT3A, TAF15, TCTA, TCTN1, TFPI2, THBS3, THY1,
TLR4, TMEM230, TOR3A, TP53I3, TPPP3, TSNAX, TTC27, TXN, TXNDC9, TYRP1, UBA6, UCHL1, UGDH, VIM, VLDLR, VPS28, WFDC2, YWHAH

Down-regulated or lower (248):
ABCC3, ABCG1, ADAMDEC1, ADH1B, ADM, ADNP, AGTR1, AHSP, AKAP12, AKAP9, AKR1C3, ALB, ALDH1A1, AMIGO2, AP3D1, APBB2, APOB, ARMCX3, ASNS, ATF3, ATP9A, AZGP1, BCL7A, BIRC3, BSG,
BTG1, C1QA, C1QB, C3, CBX4, CCL20, CD163, CD27, CD52, CD55, CDC34, CDR2L, CDV3, CHGB, CHI3L1, CKMT2, COL7A1, COLEC12, CRELD2, CRISP3, CTSE, CXCL13, CXCL9, CYCS, CYFIP2,
CYP4B1, DDIT4, DDX24, DENND1B, DEPP1, DEPTOR, DES, DHRS2, DKK3, DLX2, DNAJB2, DNAJB9, DPYSL2, DUSP2, EEF1A2, EEF2, EIF2AK3, EIF4G1, ETHE1, FBN2, FBXO11, FCGR2B, FEM1B, FIS1, FOXO1,
FOXO3, FSD1, FURIN, FXR1, FZD1, FZD5, GABARAPL2, GABRE, GADD45A, GALNT7, GAREM1, GCH1, GOLGA8A, GPNMB, GPX4, GREM1, GSDMB, GSPT1, GSTA1, GZMK, HLA-DQA1, HMG20B, HOXC6, HPGD, HSD17B6,
HSPA8, IGF2BP3, IKBKE, IL7R, IRS2, ITGA8, ITK, ITPR3, JCHAIN, JMJD6, JUNB, KAT2B, KCNS3, KDM6A, KDM7A, KLHL24, KRT20, L1CAM, LBH, LCK, LHFPL2, LTBP4, MAGED1, MAOA, MED13,
MEIS2, MEX3D, MFHAS1, MGLL, MMP12, MMP9, MN1, MS4A1, MS4A4A, MXI1, MYH11, MYO6, MYOT, NAB2, NCAM1, NDRG1, NFATC3, NGRN, NOP53, NPEPL1, NPTX2, NRCAM, NRN1, NRP1, OFD1,
ORC1, OSBPL10, P2RX5, PACSIN3, PAN2, PAX5, PDGFC, PDGFRA, PDP1, PEG10, PERP, PGK1, PHF3, PHKA1, PHLDA2, PI4KA, PIK3C2A, PIK3CA, PIN1, PLA2G4A, PLN, PMP22, POLR2I, POU2AF1, PRG2,
PTCH1, PTGER4, PTPRK, RABAC1, RAP2A, RASGRP1, RFTN1, RGS1, RGS13, RNF128, RPS27L, RTN2, SAMD4A, SCD, SEC14L1, SEMA3C, SETD5, SFTPB, SFTPD, SGCE, SIK1, SLC35D1, SLC38A2, SLC39A6, SLC6A8,
SLC7A7, SLCO4A1, SLIT2, SMAD7, SNRNP70, SOCS1, SOD2, SOX11, SPRY2, STAP1, STC1, STK26, TBC1D4, TBX3, TCIM, TFF1, TGFB1, TGFBR2, TGM2, TLE5, TMSB15A, TNNC1, TNNT1, TOX3, TPM4,
TRIB3, TSC22D1, TSPAN13, TSPYL2, TTC3, TUBB2A, UBA1, UQCRFS1, USP12, USP36, USP9X, VAMP1, VPREB3, VPS13C, YME1L1, YPEL5, ZBTB10, ZBTB16, ZCCHC2, ZDHHC11, ZNF12, ZNF304, ZNF586
